Norad Assembles Topoisomerase Stability GSE114946 1
Homo sapiens, Enrichr library RNAseq Automatic GEO Signatures Human

Study: GSE114946
Set type: genes differentially expressed between conditions of a GEO RNA-seq study

Up-regulated or higher (250):
A2M, ABAT, ABHD4, ABHD8, ACADVL, ADAMTSL5, ADCK5, ADGRE5, ALDH3A2, ANGPT2, ANKRD13D, AOC1, ARHGAP40, ARHGEF16, ATOSB, BEGAIN, BET1L, BICDL2, BPIFB1, BRSK1, BTN2A2, C1orf116, C21orf91, CATSPER1, CCDC120,
CCDC136, CCM2, CCNJL, CCS, CD79B, CD82, CDC42EP5, CEMIP, CENPT, CERS5, CGN, CHST15, CLIP1, CLSTN3, CNKSR1, COL1A1, COQ8B, CORO1B, CORO2B, CPT1B, CRELD1, CRISP3, CSF1R, CYP4F11, DAPP1,
DDIT3, DEDD, DLG4, DNAJB2, DOC2B, ECM1, EFNA1, EFR3B, EGR1, EGR3, EGR4, ENOX1, EPOR, EPS8L1, EVA1B, FAM157A, FCHSD1, FER1L4, FIG4, FMNL3, FOSB, GDI1, GDPD5, GGT7, GNAI2,
GOLGA2, GPR162, GPRASP2, GPSM3, GRAMD2B, GRIPAP1, GSDMA, GSTT2B, GTPBP2, HAPLN3, HDAC7, HIVEP2, HLA-A, HLA-B, HLA-DMA, HLA-DRA, HLA-DRB1, HLA-DRB3, HLA-F, HLA-H, HLA-J, HMGCL, HOMER3, HRH1, IER5L,
IFFO1, IFI6, IFITM3, IGF2, IGSF8, IL10RA, IL11RA, IL12RB2, IL17RE, IL1RN, IL23R, IL3RA, INPP5J, IRF3, IRF7, IRX3, ISG20, ISL2, ITGA5, ITGA7, ITGAX, ITPKB, ITPKC, KCNF1, KIFC3,
KLC3, KLK11, KMT5C, LAMB3, LAT2, LBHD1, LCAT, LGI4, LILRA6, LIMCH1, LMO7, LMTK3, LOXL4, LTK, MAPRE3, MAST4, MATN2, MEIS3, METRNL, MFGE8, MICAL1, MLLT3, MMP19, MPO, MPZL3,
MST1R, MSX1, MYL12A, NECTIN2, NGFR, OS9, PHOSPHO1, PKM, PKP3, PLA2G4B, PLEKHA4, PLEKHA7, PLEKHG3, PNPLA2, PODNL1, PPP1R15A, PPP2R5B, PRKD2, PSORS1C1, PTK2B, PTOV1, PTPRCAP, RAB3B, RBMS2, RCOR1,
REC8, RELB, RETREG3, RFLNB, RHBDF1, RHPN1, RIC8A, RING1, ROBO3, RP11-206L10.2, RP11-34P13.15, RP11-34P13.16, RP13-104F24.3, RP13-726E6.2, RUBCN, RUSC2, SCX, SEMA4F, SEMA6C, SERTAD3, SH3GLB2, SH3TC1, SHF, SIGIRR, SIL1,
SLC22A17, SLC27A3, SLC39A13, SLC47A1, SLC66A1, SLC8A2, SMPD1, SPINT1, SPRED3, SPTSSB, ST3GAL5, STAT2, STAT6, SUN2, TACC1, TBC1D3L, TCAF1, TCIRG1, TESK2, THSD7A, TIMP1, TMCC2, TMEM151A, TMEM265, TMEM40,
TMEM44, TMEM54, TMEM59, TMOD1, TMPRSS11E, TNRC6C, TPBG, TRIM15, TRIM38, TSPYL2, TUBB3, TUFT1, URAHP, VSIR, VWA5B2, WDR13, WDR45, WHR1, YJU2B, ZNF10, ZNF211, ZNF446, ZNF608, ZNF827, ZSWIM8

Down-regulated or lower (250):
ABCB10, ABCE1, ABHD10, ABHD12B, ABLIM1, AGPS, AHCTF1, AHCY, AK6, AL022067.1, ALDH18A1, AMD1, ANAPC1, ANKEF1, ANKRD13B, ANXA10, API5, APIP, APPL1, ASCC3, ATF1, BAG5, BFAR, BZW2, C13orf42,
C1GALT1, CAD, CAV1, CDCA7, CDCA7L, CDV3, CENPV, CEP83, CLNS1A, CNOT7, COA7, CPA4, CPT1A, CRLS1, CTD-2311M21.2, CTNNA1P1, CUTC, CYP1B1, DCAF13, DCUN1D5, DIMT1, DIPK2A, DIS3L, DLAT, DPH5,
DTWD1, EEF1AKMT2, EFTUD2, EIF2A, EIF2S3, EIF3M, ENO1, EREG, ERI1, ERVMER34-1, FASTKD3, FBXO30, FERMT1, G3BP1, GABRP, GART, GCSH, GEMIN5, GJA3, GNL3, GPAT3, GRIN2B, GRPEL2, GUF1, HAS3,
HAUS6, HEATR1, HHLA1, HHLA2, HILPDA, HNRNPA1, HPRT1, HR, HSDL2, HSPA9, HTR7, IARS1, ICE1, ICE2, IMPDH2, INTS13, IPO11, IPO5, IPO7, IVNS1ABP, KCNK1, KCTD15, KLHL23, KPNA3, KRT13,
LAMA2, LAPTM4B, LDHA, LDHB, LRIG3, LRPPRC, LRRK1, LY6K, MACIR, MARS2, MAT2A, MCM6, MEST, METTL8, MGST1, MIPEP, MMP20, MRPL15, MRPL19, MRPL3, MRPS27, MRPS28, MRRF, MRS2, MSH6,
MSX2, MTARC1, MTERF3, MTHFD1L, MTHFD2, MTIF2, MTRR, MYC, MYH10, MZT1, NAA25, NAA50, NAE1, NAMPT, NANP, NARS2, NECTIN3, NOC3L, NPM1, NPM3, NRIP1, NUCLEOLIN, NUDT21, NUP160, NUP54,
OR2C3, OTUD6B, PACRGL, PAICS, PCGF6, PDCD2, PHLDB2, PM20D2, POLR1A, POLR1B, POLR2B, POLR3G, PPA1, PPARGC1B, PPAT, PPP1CC, PRELID3B, PRMT3, PSAT1, PTGES3, PUS7, QSER1, RAC3, RAD51B, RANBP2,
RASGRP2, RBBP8, RBM14, RBMX, RFK, RGS16, RIOX2, RNF138, RP11-293I14.2, RP11-61N20.3, RP11-62J1.3, RPF1, RPIA, RPL7L1, RSL24D1, RUVBL1, S100A4, SACS, SAMD13, SCGB3A2, SDC1, SERBP1, SFR1, SHLD2, SLC16A1,
SLC16A14, SLC38A1, SNX5, SOCS2, SOCS6, SRPK1, SUMO3, SYNCRIP, TAF1B, TAF9, TANGO6, TASOR2, TATDN1, TBC1D30, TBL1XR1, TERT, TESC, TFRC, TIMM9, TLX3, TMEM267, TMEM64, TNPO1, TOMM70, TPD52,
TRAP1, TRIAP1, TRIM37, TRIT1, TUFM, TWF1, TXNRD1, UNG, UTP18, UTP4, VPS35, WDR12, WDR3, WDR36, WDR75, WDR82, XPOT, YBX1, ZBTB45P1, ZFAND1, ZFP36L2, ZNF146, ZNF22, ZNF367, ZNF770
